Organism: Mus musculus
Source: Enrichr library Microbe Perturbations from GEO
Set type: genes differentially expressed after infection
Resource: http://www.ncbi.nlm.nih.gov/geo/

Up-regulated or higher (245):
Napa, Gm2044, Chchd1, Pgbd5, Adgrl3, Copb1, C3, Sdf2, Tmc1, Khdrbs3, Tbx6, Sec14l5, Sugct, Cenpc1, Tyw1, Sar1a, Dhx32, Them7, Ccr1l1, Msh2, Ddx1, Fance, Sdccag8, Hras, B4galt7,
Brd2, Tpst2, Gpsm1, Rdx, BC002059, Mphosph6, Sack1f, Hao2, Zfp788, C79685, C130081A10Rik, Atraid, Pam16, Zfp282, D2Ertd112e, Spryd4, Mbd6, Trmt112, Lrig2, Gltp, Ccne2, Sqle, Tube1, Phf1, Tmsb4x,
Nmral1, Gm9222, Col11a2, Gid4, Dusp16, Ap4b1, Cenpn, 4933436E23Rik, Dhx40, 4930428O21Rik, Flot2, Pmel, Kitl, Tmprss5, Chchd3, Fpgt, Cdh7, Pask, D17Ertd191e, Frrs1, Inpp5b, Stx4a, Plekha4, Srrt, Hjv,
Tpbpb, Rrm1, C1ql3, Bambi, Tmem218, Asxl3, Hacd3, Cnot6l, Drg2, Zranb2, Tpbpa, Rimbp2, Tcl1b4, Hamp, Lxn, Mrpl57, Pirb, Mmut, Parp2, Cbx4, Kcnj8, Sardh, Slc25a19, Zfp286it, Cct3,
Slc48a1, A130009I22Rik, Scrn2, Dysf, Rps15a-ps6, Esrp1, BC065403, Apba3, Llgl1, Phc2, Cryab, Dvl1, Rbpj, Fgg, Creb3l2, Dcun1d2, Acer2, Gnpnat1, Sppl2a, Cog6, 1810009N02Rik, Plxna1, 1700028E10Rik, Golga7, 1810064F22Rik,
Isyna1, Acot9, Acacb, Chpf, Clnkos, Tectb, Chia1, Nagk, Klf10, BC018473, Tuba1b, Hdac5, Perp, Card14, Zfp418, Wdr31, Gm10421, Pnkp, Clxn, Mycn, Armc10, Nanp, Mapk7, Frem1, Tusc1,
Nr0b2, D1Ertd228e, Arpc1b, Arnt2, Adam33, Ptpn20, Rbm3, Cdk3, AI429363, Bmp2, Hgs, Hmgb3, Bcar3, C030040A22Rik, Hdac3, E230016M11Rik, Gipr, Mat1a, Gm17494, Impa1, Pigyl, Grid1, Gng4, Vdac2, Baiap2,
Nap1l3, Bok, Psmc3ip, Fhl2, Cbr2, Mknk2, Abca1, Vmn2r10, Mzb1, Sf3b1, Zfp983, Cdkn1b, GM3601, Srp72, Bex2, Fmc1, Chrnb1, Mknk1, Rhod, Gm15122, Ctns, Tagap1, Lsm14b, H2-L, Rfx7,
Pik3cg, Slc18a3, Nags, AA511254, Osbpl11, 9430053O09Rik, Rhcg, Slc35g3, Rpl36a, Myl2, Rps20, Gpr101, 4930564B12Rik, Xpo6, Vkorc1, Prcp, D630004N19Rik, Cks1b, Gstt2, Pxdc1, 4933415A04Rik, Eif3h, Irf7, Mc3r, Tent2,
Ddx56, Gnas, Nsmce3, Rcor2, Adamts16, Grik3, Zcchc10, Nek5, Ccdc73, Slc13a4, Slc71a2, Cln3, Slco1c1, Skic2, Bst2, Tmem41a, Prl3b1, Chrm4, Rdh16, Ftcd

Down-regulated or lower (355):
1110014L15Rik, 1700001G17Rik, 1700023D09Rik, 1700110I01Rik, 1810058N15Rik, 2610028L16Rik, 2810404M03Rik, 4733401D01Rik, 4833419A21Rik, Meikin, 4930413F20Rik, 4930466I24Rik, 4930500H12Rik, Tmem269, 4930540E01Rik, 4930556N09Rik, 4930578G10Rik, 4930578I06Rik, 4933421D24Rik, 5430416B10Rik, 5730410E19RIK, Mirt1, 5830448L01Rik, Spef1l, S100a7l2,
9230110I02Rik, 9430029E18Rik, 9430081I23Rik, A130006I12Rik, A130078K24Rik, A430005L14Rik, Dlx4os, AA589418, Abhd11, Abhd3, Acaa2, Acan, Ace, Acot13, Adamts19, Adcy4, Adgra2, Akr1c19, Aldh3a2, Alpk3, Alpl, Alyref2, Ammecr1, Anapc2, Ankle1,
Antxr2, Anxa4, Ap1b1, Apbb1, Aprt, Arhgap36, Arhgdib, Arl8b, Arpc1a, Arrdc2, Arx, Asf1b, Astx5, Atoh8, Atox1, Atp6v1e1, AU015536, AU015680, AU021895, AW556556, B230303A05Rik, BB045044, BB086117, BC029214, Bend6,
Bpifb2, Brk1, Zfp607b, C1ra, C79240, C79490, C8a, Ca3, Calm2, Camta2, Capn10, Catsper1, Ccdc32, Ccdc71, Ccdc88c, Ccdc97, Ccl9, Ccnk, Cct7, Cct8, Cdc37, Cdh10, Cdh11, Cdh6, Cenpt,
Cep57, Ces4a, Chn1, Chst14, Ciao2a, Clp1, Clstn1, Coa8, Cog4, Coil, Copg2os2, Cpeb1, Crxos, Csnk1d, Cwh43, Cxcl2, Cyb5r4, Cyrib, D4Ertd199e, D5Wsu148e, Daglb, Dcaf12l1, Dcpp1, Dcun1d1, Ddx55,
Deptor, Dhrs1, Dhx15, Dmrt2, Dnaaf11, Dnajc4, Dxo, Dydc2, Ednrb, Eif2a, Elovl4, Emc4, Etfb, Fabp6, Fam131a, Fam167b, Fam50b, Fbxo7, Fchsd1, Foxd2, Foxf1, Foxo3, Frat2, Ftl1, Fzd7,
Gabarap, Gabra6, Rpl37rt, Iqschfp, Zfp469, Gm4274, Gm9706, Gng3, Gpr153, Gpr155, Gpr83, Gripap1, Gstp1, H2-Ab1, H2-T13, H2-DMa, H2-Ea, Hfe, Hmces, Hnmt, Hnrnpul2, Hoxc9, Hunk, Hvcn1, Ifi27,
Ifrd1, Ino80, Irs1, Itch, Itga2b, Itga8, Jade3, Kank2, Kcnab3, Kcnj14, Kcnk12, Kcnv2, Kis2, Kras, Krtap12-1, Krtap9-3, Krtcap2, Larp1, Lhx8, Lmo7, LOC100048743, LOC101056011, Lrfn4, Lrrc2, Lrrc4,
Lrrc66, Lsm7, Ly6g6c, Lypd1, Maged1, Mal, Maml1, Manea, Map2k1, Mc2r, Med31, Mfsd6l, Mid1ip1, Mid2, Mkrn2, Mlxipl, Morc1, Mrpl9, Mrps22, Mrps5, Ms4a15, Mtif2, Myrip, Nabp2, Natd1,
Ncln, Ndufa9, Nek11, Nfatc4, Nle1, Nnat, Nop53, Npc1, Npdc1, Nubpl, Nudt11, Nufip2, Orc3, Panx1, Papln, Pard6g, Parl, Pars2, Pate4, Pcdh19, Pcdhb6, Pdia3, Pdyn, Pkia, Pkig,
Pla2g4c, Plcz1, Plekhm3, Pnliprp1, Polr2m, Popdc2, Ppme1, Pram1, Prkn, Prob1, Prph, Prr9, Ptcd2, Ptgdr, Pyurf, Rab1b, Rapgefl1, Rasl11b, Rbpms2, Rcvrn, Rfc3, Rhbdd2, Ric8a, Rnase4, Rnf215,
Rnf39, Rps5, Rragc, Rras2, Rxrb, Sap30l, Sbk1, Sec14l2, Sec61g, Sell, Senp6, Serpinb1a, Shisa7, Ska2, Slc22a8, Slc25a3, Slc7a15, Slc9a1, Slco6b1, Snap29, Snn, Snord47, Snx3, Srgn, St6gal1,
Stk10, Stk31, Strn4, Svep1, Synrg, Taco1os, Tbcd, Tcea3, Tctn2, Tdrd3, Tex22, Thpo, Tlnrd1, Tmc6, Tmem14c, Tmem236, Tmem39a, Tmem97, Tmigd1, Trappc3, Trdv2-2, Treml1, Trim28, Tsen54, Tshz1,
Fam98a, Ube2d1, Ube2e1, Ube2w, Ubl3, Uchl4, Umod, Usp34, Usp38, Utp15, Vac14, Vmn1r48, Vmn2r129, Vstm5, Wbp11, Wdr62, Wfikkn2, Wnt3a, Xk, Yeats4, Yipf7, Zbtb40, Zfp335, Zfp395, Zfp410,
Zfp7, Zfp770, Zfp428, Zp1, Zscan26

Gene list: Brucella suis (strain 1330)_mouse_macrophage cells_GDS4432_microbe:154
Study: GDS4432
